CRCGN016_MCF10A.TP53.M_24H:D22
Homo sapiens, Harmonizome dataset Carcinogenome Chemical Perturbation Carcinogenicity Signatures

picloram, technical grade 102.29 um perturbation at 24 h in MCF10A.TP53.M (Carcinogenome)

Set type: small molecule perturbation
Association: gene-small molecule perturbation associations by differential expression of gene following small molecule perturbation
Measurement: gene expression by L1000 assay

Increased expression (6):
CHMP6, MAP7, FGFR4, STAP2, PYCR1, PKIG

Decreased expression (19):
- TUBB6 (tubulin beta 6 class V)
- PSMD2 (proteasome 26S subunit ubiquitin receptor, non-ATPase 2)
- MT2A (metallothionein 2A)
- MT1X (metallothionein 1X)
- G3BP1 (G3BP stress granule assembly factor 1)
- DVL3 (dishevelled segment polarity protein 3)
- POLR2H (RNA polymerase II, I and III subunit H)
- HMG20B (high mobility group 20B)
- ALDH7A1 (aldehyde dehydrogenase 7 family member A1)
- VPS8 (VPS8 subunit of CORVET complex)
- MSN (moesin)
- CD320 (CD320 molecule)
- RNF167 (ring finger protein 167)
- PCNA (proliferating cell nuclear antigen)
- EIF2B5 (eukaryotic translation initiation factor 2B subunit epsilon)
- CTNND1 (catenin delta 1)
- MAGEF1 (MAGE family member F1)
- HSPA1A (heat shock protein family A (Hsp70) member 1A)
- AP2M1 (adaptor related protein complex 2 subunit mu 1)
